Organism: Homo sapiens
Source: Enrichr library LINCS L1000 Chem Pert Consensus Sigs
Set type: genes differentially expressed after treatment with a drug or compound
Resource: https://maayanlab.cloud/sigcom-lincs/#/Download

Up-regulated or higher (246):
A2M, ABCA3, ACSL5, ADCY1, ADGRF5, ADIRF, ADM, AGR2, AGRN, AHR, AKR1C1, AKR1C2, AKR1C3, AMIGO2, ANOS1, ANXA4, APOD, ARID4B, ARNT2, ASB9, ASPN, ATMIN, BACE2, BASP1, BCL2L1,
BPIFA1, BSG, C5, CA12, CAMP, CAST, CCL17, CCL19, CCR7, CD177, CD1B, CD74, CDC20, CDCA4, CDH1, CEACAM6, CEACAM7, CFTR, CHAC1, CHGB, CHPT1, CKB, CLEC1B, CLGN, COL21A1,
COL2A1, COL4A5, COL4A6, COL6A1, COL9A2, CRISP3, CS, CTBP1, CTSK, CXCL9, CYP4B1, DENND1B, DEPP1, DKK1, DNMT1, DUSP2, ECM1, EFHD1, EGFL6, ELANE, ENPP1, ENPP2, EPB41L4B, EPS8L2, EZR,
F5, F7, FBLN1, FCN3, FEZ1, FGA, FGB, FGFR3, FGG, FOXF2, FXYD3, G6PD, GABRE, GABRP, GALNT14, GCNT3, GLS2, GNAS, GPC3, GPRC5A, GSE1, GSTM3, HLA-DRA, HMGA1, HMGN5,
HNRNPA1, ICAM1, IFITM1, IL13RA2, IPO13, ISYNA1, ITGA8, ITGB4, ITGBL1, JCHAIN, KCNA5, KCNN4, KIAA0040, KRT18, KRT19, KRT5, KRT6B, KRT7, KRT81, KYNU, L1CAM, LAMA5, LAMP3, LCP1, LETM1,
LPCAT1, LRRFIP1, LUM, LY75, LYPLA1, LYZ, MAGEA1, MAGEA12, MAGEA3, MAGEA4, MAGEA6, MAGEB2, MFAP4, MGP, MN1, MORC4, MPO, MS4A1, MST1R, MYOC, NAP1L1, NBEA, NCF2, NFKB2, NKX2-1,
NLRP2, NPDC1, NUDT1, OLFM4, OSR2, PASK, PDCD4, PDE4A, PEG10, PGF, PIP, PIP4K2C, PIP5K1B, PKM, PKP3, PLA2G4A, PLAC8, PLXNA1, PPFIBP2, PPIF, PRG2, PROM1, PSCA, PSMD10, PTGDS,
PTPN3, PTPRU, RAD23B, RCAN2, REEP1, RPA3, RTN1, S100A14, S100A8, S100A9, SCGB1A1, SDC1, SELENBP1, SERPINA1, SERPINA6, SERPINB9, SERPINF1, SFTPA2, SFTPB, SFTPC, SFTPD, SHB, SIK1, SLC17A9, SLC1A1,
SLC20A1, SLC29A2, SLC2A1, SLC35A3, SLC38A1, SLC6A14, SLC6A8, SLC75A1, SLCO2A1, SLPI, SMAD7, SPINT2, SRC, SRGN, STAP1, STK26, STOM, STXBP2, SYT17, TBXA2R, TCEA2, TEX10, TFAP2C, TFPI2, TIMM23,
TIMP3, TMPRSS2, TNFRSF14, TRIM2, TRIM29, TSPAN13, TSPAN7, TSPAN9, TTR, TXNIP, UBB, UBE2NL, UQCRH, VAMP8, WDTC1, WEE1, XK, ZBTB18, ZDHHC11, ZNF331, ZNF586

Down-regulated or lower (242):
ABCA8, ABLIM1, ACTA1, ACTC1, ADAM28, ADAMTS5, AGAP1, AGT, AHNAK, AIDA, AKAP12, ALDH1A3, ALDH3A1, AMACR, ANK2, ANXA6, AOX1, AP2M1, ARHGAP29, ASPH, AZGP1, BAX, BBOX1, BCHE, BECN1,
BIN1, BTN2A1, C1R, CALML5, CASP2, CD36, CDC25B, CDH2, CDH6, CDK14, CDKN2A, CFI, CHI3L1, CHL1, CHRNA1, CLDN10, CLIC1, CNN3, CNR1, CPQ, CRYAB, CST3, CX3CR1, CXCL1, CXCL5,
CXCL6, DCLK1, DERL2, DIRAS3, DKK3, DLG1, DOK5, EEF1D, EHHADH, EIF5A, EMX2, ENPEP, EREG, F2RL1, FABP5, FABP7, FAM131A, FCGR3B, FERMT2, FNBP1L, FNDC3B, FOXL2, FSTL1, FUT8, FXR1,
GAB2, GATM, GDPD5, GGH, GLIPR1, GPRC5B, GPX1, GSTA4, GSTT1, HHEX, HIP1, HMG20B, HOMER3, HS3ST1, HSPA2, ID4, IFI16, IFI44L, IL15, IL32, ITGAE, KCNE4, KCNK5, KCTD5, KLF6,
KLHDC8A, KLHL41, KLK6, KLK8, KRT10, LCN2, LGALS1, LGR5, LPP, LRIG1, LRRC17, LSM2, LSM5, LSM7, LY6D, LYRM4, MAFB, MANF, MAP3K7CL, MATN2, MCUR1, ME1, MEIS1, MFAP2, MME,
MPC2, MPPED2, MRPL57, MSN, MSRB2, MTCH1, MYBPC2, NAV3, NDP, NMB, NMT2, NQO2, NRCAM, NRP1, NSA2, NUDT9, OSBPL11, PCDH9, PDGFC, PDZD2, PDZK1, PDZK1IP1, PHF20, PHYH, PIK3CA,
PLA2G15, PLAAT3, PLK2, PLOD2, PLP1, PLSCR3, PLSCR4, PMP2, PPP1R13B, PPP2R3A, PPWD1, PRUNE2, PSMD2, PTN, PTPN2, PTPRZ1, PTX3, QKI, RAB29, RAB32, RASSF4, RBP1, RCBTB2, REG1A, REG3A,
RESF1, RFC2, RHOBTB1, RNF167, RPL36, RPS6KA2, RUBCNL, S100A6, S100B, SATB2, SCGB2A2, SDC2, SEPHS1, SERPINB2, SGCB, SHMT1, SLC2A10, SLC4A4, SLC6A1, SLC7A11, SLN, SMAD1, SMCO4, SNAI2, SOD2,
SOX11, SPARCL1, SPON2, SRPX2, SSR3, SST, STK38, SUPT3H, SYK, TAGLN, TBC1D4, TCEAL2, TCF4, TCIM, TFPI, THBS4, TIMP4, TLK2, TMEM176A, TMEM176B, TNC, TNFAIP2, TNFAIP6, TNIK, TNNT1,
TPM4, TRIB2, TSPAN5, TSPAN6, TSPAN8, UGT2B28, USP46, VCAN, WDFY3, WIPI1, WT1, WWTR1, YAP1, ZDHHC6, ZFP36L1, ZHX2, ZIC1

Gene list: SA-90153
